Gene list: CPC010 HA1E 6H-mw-ras12-10.0
Species: Homo sapiens
Database: Enrichr library LINCS L1000 Chem Pert
Set type: genes differentially expressed after treatment with a drug or compound
Resource: https://clue.io/

Up-regulated or higher (73):
ADH5, AK2, APEH, ATXN1, CBLL1, CCL25, CCND1, CCT8, CEP104, CMAS, CPD, CTF1, CTRB2, DCAF11, DERA, DICER1, DSG2, DTNA, DYSF, EDA, FOXC2, GPR22, GUF1, HAVCR1, HEMK1,
HNF4G, HSP90B1, HSPH1, HUS1, IGFBP1, IGFBP2, IGHM, INF2, ING1, JMJD7, JPT2, KERA, KIF18B, KIF5C, LOX, MELK, MGRN1, MMP1, MSX1, NEU2, NPAS2, NPM1, NR0B1, NR0B2, NR3C1,
NRG1, NTRK2, OGT, OR10H2, PDIA6, PHGDH, PPP2R5D, PPP6R1, PRDM16, PSMB5, PTK2B, RAD50, REG1CP, RTN3, SYTL2, TAF1A, TAF1D, TANK, TBC1D1, TBC1D31, TMEM97, UTP14A, ZNF586

Down-regulated or lower (44):
AAK1, ADM, ADO, AICDA, AKT3, AP3D1, APC, ATP5PO, BABAM2, BFAR, BLVRA, BRD4, CACNB1, CCZ1, COPB2, COPS7A, CPNE6, CTBP2, CTNND1, CYP2A7, DDX3Y, DEPDC5, DNAJB1, DYNLL1, EGFR,
ELP5, ETV5, EXOC2, GPR88, H2BC8, IL6, JMJD6, LYRM1, NISCH, OXA1L, PCM1, PDE4DIP, PIK3R4, PLEKHH3, RAE1, RPA1, TP53BP1, TSPAN3, USP6NL
